Set: Diammonium Glycyrrhizinate_hTERT-HPNE
Species: Homo sapiens
Database: Harmonizome dataset Tahoe Therapeutics Tahoe 100M Perturbation Atlas
Description: Diammonium Glycyrrhizinate perturbation in hTERT-HPNE cell line (Tahoe Therapeutics)
Set type: drug perturbation
Association: gene-drug perturbation associations by differential expression of gene following drug perturbation
Measurement: gene expression by RNA-seq

Increased expression (100):
FN1, STC1, AKAP12, B2M, NDRG1, MYH9, MT2A, RPL23, FTL, EEF2, CXCL8, HSP90B1, GAPDH, INHBA, RACK1, RPS12, RPL37A, HLA-A, RPS8, ITGB1, LOX, SOD2, HSP90AB1, ENO1, LDHA,
RPL11, TMSB10, RPL12, PPP1R15A, RPS3, RPL3, RPL26, RPS6, HSP90AA1, HLA-B, AHNAK, HSPA5, RPS19, ERO1A, LOC112694756, SRRM2, TM4SF1, COL6A1, RPL37, EIF1, TPI1, PKM, SLC2A3, RPL31, CD44,
RPLP1, RPL7, NAP1L1, RPL13A, TPT1, RPS17, HNRNPH1, PLOD2, RPL9, PLEC, HLA-E, RPL35A, ERRFI1, FLNA, RPL4, UBC, RPL19, RPL34, YBX1, TRIO, HSPA8, ETS1, PGK1, ADM, NPM1,
RPS4X, RPS27, RPL17-C18orf32, RPS27A, IGFBP7, SEPTIN9, PTMA, TNFAIP3, RPL30, BNIP3L, HIVEP2, SQSTM1, NFE2L1, EEF1A1, GBE1, SPTBN1, SFTPA2, APLP2, HLA-C, GOLGB1, TGFBI, ITGA2, RPL36, MCL1, TPM3

Decreased expression (100):
NALF1, COL1A1, PRKG1, COL1A2, ADGRB3, COL6A3, UACA, OXR1, ADAMTS12, PDE3A, MMAB, CDH13, ADAMTS6, PITPNC1, HMGA2, SIPA1L3, EXT1, PAPPA, SASH1, ATP13A3, ZEB1, KIAA1549L, COL6A2, GLIS3, NAV1,
PDE8A, COL5A3, FRMD4A, RAI14, CLMP, SPARC, ARHGAP24, ANKRD28, UBE2E2, PRRX1, SERPINE1, CCDC102B, LYST, PTPRG, PRR16, TMEM165, MED13L, HERC4, FOXP1, GREM1, CALD1, ABCA1, MAP4K4, STARD13, MYO10,
LTBP1, STXBP5, RASAL2, PPFIBP1, NF1, PDE4B, TFPI, DIAPH2, NRP1, VCAN, AKT3, RFX8, ABI3BP, ITGB3, SMURF2, CAV1, PHLDA1, OSMR, EDNRA, REV3L, CHSY3, SORBS2, HS3ST3A1, DNER, ANTXR2,
LRRFIP1, PDGFRB, ATP8B1, VEGFC, HAS2, FBN1, NCKAP5, LRRFIP2, RTN4, SLC8A1, TCF12, ZCCHC7, NOTCH3, JMJD1C, TUBB6, SPRED1, S100A6, MSRB3, PABPC1, ZFAND3, GLI2, SAMD3, SOCS5, SEMA5A, SEPTIN11
